Organism: Homo sapiens
Source: Harmonizome dataset LINCS L1000 CMAP CRISPR Knockout Consensus Signatures
Set type: gene perturbation
Association: gene-gene associations by differential expression of gene A following perturbation of gene B
Measurement: gene expression by L1000 assay

Increased expression (250):
FGFR3 RPA3 BEX1 SELENOP LTF GGH FABP5 CDCA4 SSBP2 MAP7 CLU VCAM1 CXCL14 POLE2 PITX3 ADD3 RPS5 CPVL TMEM38B ITGAE SDHAF3 S100A9 DCXR NUSAP1 CHI3L1
CDKN3 MMP9 HILPDA ACAT2 PTTG1 CEACAM8 BCL11A IGFBP2 DLK1 DCK SLC5A6 DLEU1 AMD1 DHCR7 HADHA GSTA4 SPINK2 MAD2L1 COPS4 COX7B DNASE1L3 POLR2L SKP1 CLC DEFA4
AKR7A2 MSMO1 NDUFS4 COMMD10 MOCS2 DLGAP5 LYZ CYB5A NHS TXNDC9 COMMD8 LRRC17 CLCA1 BPI GJA1 EIF1AY PCK1 OIP5 CST7 ARG1 CCNA2 NDUFB6 TEX30 TSPAN6 RBM3
BIRC5 CDKN1B PRKD3 BEX3 ATF1 CTSG SUMO3 HOPX SKIC8 ADK TMT1A ANGPT1 SLC15A2 FBXO5 FABP1 CCNF BBOX1 PSMD10 CDC42 TMEM14B CETN2 POLB LYPLA1 CKS2 MGAM
NME4 HTRA1 ENPP2 SPC25 PRKAR2B KIF20A TMEM126B RBX1 CDK1 ABCC4 SCD FAM162A DNMT3B TARP NXT2 PSMA2 SOCS5 NDUFB3 CXCL12 FASN DMAC2L SNRPG AUTS2 PPA2 CRIP2
HMGCS1 CEP15 CAPZA2 NDUFB5 TMSB15A PCOLCE2 TIMM8B MS4A3 AIMP1 PPP2R3C CSTA RPL26L1 RCN2 ATP5PD HSDL2 ITGB3BP AURKA COL1A2 GEMIN2 LAPTM4B MXRA7 THOC7 UBE2C HIGD1A OLFM4
HMMR DBF4 PRDX2 LSM6 EFHC2 IFT52 COL3A1 RACGAP1 CGRRF1 GNG10 VBP1 NT5C3A PENK PITPNC1 SIVA1 ALG8 ADI1 NSL1 RNASE1 SELENBP1 ESD CD59 NPY TAF9B CNN3
IDI1 SPRY1 FBXO11 HAT1 CHKB IMPA2 GUCY1B1 ZDHHC4 RIDA ID4 SDC2 LSM3 ANP32E MED21 PRELID3B GTF2A2 FCER1A VDAC3 APOO HIKESHI HP GTF2H5 EAPP DOK5 OLFM1
KRT10 HDAC2 NDUFB1 SPRY2 B3GNT1 NELL1 MRPL48 SPINK5 GATM RPA2 GSTO1 EIF4E MED28 C1D ATP6V1D GCA CKS1B CCNC DNAJC15 NDUFAF4 HINT1 ANAPC10 ANAPC15 TMEM267 KCNE4
SNRPD2 SPTSSA RASGRP2 EEF1E1 PDCD10 TCFL5 GSTA1 NEIL3 FKBP1B PRIM1 AK4 ASF1A NINJ2 SDHD SAP30 RNASE2 PEX2 TFPI MRPL39 SRGN C1orf174 PLEKHF2 PTGDS SPARCL1 SLC14A1

Decreased expression (248):
AMIGO2, MX1, CDKN1A, HSPA1A, LAMB3, ISG15, TNFSF10, BTG2, IFIT1, LAMC2, IFI6, HMOX1, PARP12, KRT7, OAS3, OAS2, TNFRSF10B, MVP, IFI44L, OAS1, ITGA3, IRS2, PTPRE, DNAJB2, SIK1,
IFIT3, SEMA3C, TFPI2, OSBPL10, MFAP5, TGFA, MYRF, NT5E, HERC6, HSPA6, TRIM22, FN1, KYNU, FILIP1L, WDR7, CXCL5, DOCK9, ADO, AIM2, GBP2, PMEPA1, ST3GAL5, CD55, EGR2, FAM50A,
DUSP4, ZMAT3, CCN2, AKAP12, PLAAT3, FEZ1, MX2, CDK5RAP3, STAT1, KLF6, IGF2R, TGFBI, IRF9, FOXO1, FOSB, ZFPM2, NEAT1, EIF5A, IFI16, NAGK, SFRP4, PDZK1IP1, GSDME, RIGI, RABEP2,
NVL, SAMD9, IFI44, ANO1, IFI27, TFF1, TAP1, XIC, PFKP, MGLL, CX3CR1, MMP7, GPRC5A, PLXNB2, TCIM, MAP7D1, XAF1, SFRP1, CARD10, COL9A2, EEF1A2, MLXIP, RRAD, ABCC3, PSAP,
CD163, HBEGF, ISG20, TXNRD1, FADS3, SIRPA, EGR1, PLPP2, CCND3, GREM1, MLPH, P4HA2, ACADVL, MOCOS, TGM2, PLOD3, SLC7A7, C3, MET, DST, LBH, APOD, UBE2L6, PCDH9, CTSL,
NBPF10, SP110, EFNA1, MYO6, INHBA, GRK5, TUBB6, CRYAB, COL11A1, PIK3CD, MICAL1, PLAU, FHL2, SQSTM1, INPP4B, TNIP1, BHLHE41, BIK, CMAHP, GOLGB1, LPP, AXL, MEF2C, COL15A1, IRS1,
ELF4, BST2, CEMIP2, RIN2, PIEZO1, MXRA5, GCNT3, FGD6, SYNM, CLDN1, ALDH1A1, MAGEA3, EPB41L3, JAK1, SLC12A2, TIPARP, IGF1R, CXCL11, WSB1, MACF1, TNNC1, NAV2, SAMD4A, HOMER3, PSMB8,
CUX1, EIF6, METRN, FHOD3, YBX3, HOXB7, WARS1, LAMA3, STX4, GADD45A, GOLGA8A, APOL1, ELK3, POLDIP2, DOCK4, INAVA, MTUS1, BAG3, CD70, IER5, CYBB, RELB, SLC20A1, EPHA2, IFIH1,
PLXNA1, THBS2, QKI, ACTG2, GULP1, VLDLR, FA2H, EHD3, CDCP1, MYH11, SRPX, PKD1P1, TRANK1, NFKBIA, IL32, AHNAK2, JAK2, ASPN, IRF7, MYOF, COPG1, ITPR3, VNN1, MEAK7, CHAC1,
AKR1B1, RNF128, EIF5B, CACNA1D, HIP1R, L1CAM, LRP4, MYC, RSAD2, HSPH1, KIAA0930, FOSL2, LGALS3BP, COL7A1, GPR137B, MITF, SPATA20, CXCL10, SMARCA2, TYMP, TNFSF4, SLC2A6, GALNT7

Gene set: CUL2
cullin 2.  (NCBI Entrez Gene Database, 8453)
Link: https://ncbi.nlm.nih.gov/gene/8453
